Organism: Homo sapiens
Source: LncRNA2Target, expression changes after lncRNA knockdown or overexpression

Genes that go up (13):
ACTL8, CCNI2, CLDN14, CXorf65, FRMPD2B, HSFX1, LINC01366, OVAAL, PGAM1P2, PPIAP65, RNA5SP194, RPSAP55, TMPRSS11D

Genes that go down (24):
HLCS-IT1, PGC, RPL12P20, RNU6-701P, CDR1, TTC29, MARK3P1, LINC01890, ADAM21P1, NR2F2-AS1, OR1K1, LINC01164, PGA4, LINC01832, DYNLL1P4, RNU4-34P, RNU6-618P, LINC02026, CNBD1, IFITM5, FOLH1, XIST, GPC5-AS2, RNA5SP354

Experiment: SCR experiment 234
